Swainsonine
Homo sapiens, Enrichr library LINCS L1000 Chem Pert Consensus Sigs

Set type: genes differentially expressed after treatment with a drug or compound
Resource: https://maayanlab.cloud/sigcom-lincs/#/Download

Up-regulated or higher (242):
PTPRN2, NFASC, HSD17B6, USP7, EXPH5, GOLT1B, AIMP2, FASTKD3, TMSB15A, BMP7, CLEC11A, FKBP14, TNKS2, GABRP, PPID, XYLT1, AGT, PRDX2, ABCB1, ANG, EMX2, QPRT, DMAC2L, HBD, ZNF652,
FOXG1, PRR11, EPB42, PSMA6, CD52, RDH14, HMMR, RBP1, ZBED8, AHSP, NUP37, GPR37, GDPD5, CRYZ, DNASE1L3, TSPAN5, CCZ1B, C7, MT1E, STK10, FABP5, LIPT1, TRMT2B, CDR2, COMMD8,
HERPUD1, CEACAM5, MT1F, PEG3, RAN, CCDC86, HTR2B, MATN2, PPP2R2B, MTCH2, GREB1, COBLL1, MSMB, GOLGA8H, TSNAX, ZWINT, ARL6IP1, ZNF573, CCNB2, LTF, TFB2M, TMEM158, CGRRF1, WT1, NEFH,
RAPGEF5, UNG, KIF5C, PNO1, CCL19, KHDRBS3, EEF1E1, MSRA, PCLAF, CXCL2, LSM6, ESR1, DNAJA3, SLC5A6, PTX3, GTF2H3, SCRG1, ARHGDIB, SLC26A2, TMEM223, MSMO1, RNF125, CHN2, ALAS2, GPR18,
DUT, LAMP5, TCF21, POLE2, PDLIM2, NELL2, GINS1, RCN1, NDUFAB1, PCNA, GUCY1A1, PCSK1, TOX, ROBO1, MRPL15, SEPHS2, PLN, BEX1, SNRPG, SYT1, PTTG1, IFITM3, RPP40, RPA3, LRRC37A3,
ACE2, SNRPE, ALDH5A1, OAT, MAT2B, NR2F1, MAD2L1, PIGP, NPIPB3, CDH2, LSM5, MCM6, HELLS, FXYD6, ELANE, CKS1B, CXCL13, PAGE4, PTGER4, RNF138, PRR15L, CDKN3, KCNN2, SORL1, GOLGA8A,
MMADHC, ID4, NPTX1, MAGI2, TXNDC9, LRRC17, QRSL1, GSTT2, CD58, MME, STMN2, CCNB1, CR2, SCG5, RAB29, COLEC11, IQGAP2, NUSAP1, NPY1R, SIAH2, PIK3C2B, CENPF, WFDC1, SSBP1, SLIRP,
ADIRF, SELENOP, LYPLA1, HOPX, PRKAR2B, DHFR, GTPBP8, PON2, TMEM126B, TCF7, HMGB2, GPM6B, NUCKS1, ACOT9, RAD23B, TARP, C1QBP, RPL36AL, DHRS2, CCN3, SEZ6L2, PAH, MRPS16, ENOPH1, KPNA2,
HPGD, TYMS, FABP1, LRIF1, CDC20, SNRPD1, CRABP1, NPR3, ADGRL2, CXCL12, BAG5, ERI2, PSMA3, DENND2D, PHACTR2, ASS1, SPON1, PCLO, LGALS3, SCML1, SETD6, GEMIN6, PLPBP, ORC4, MPPED2,
ASCL1, EAPP, TIMM17A, CDKN1B, RRM2, SIRT3, PCP4, CDH3, ZNF721, TRAF5, CKS2, PDE2A, CRIP1, OLFM4, PDE8B, INSIG1, VCAM1

Down-regulated or lower (250):
GALNT10, MGLL, MAP4K4, GDF15, DMBT1, ABL1, TNFSF10, SLAMF7, GNA11, ALDH2, SOX9, TPSB2, LPAR2, NT5E, ACADVL, KRT6A, MAP7D1, FGFR3, KANK1, TLR2, ARAP1, ANXA4, RBM47, MAST4, MICALL1,
PLD3, SERPINB3, CLEC2B, FTH1, SNX10, PPP1R13L, ABCG1, GSTM3, TTN, RRAD, SIRPA, BACH1, TYMP, VWF, CKM, LMNA, EIF3A, TCN1, MALL, PORCN, RPS6KA5, TXNIP, CA12, CFD, KIAA0930,
RNASE1, PTHLH, CSNK1E, CYP1B1, HOMER1, TGFBR2, PNKP, TMBIM1, LAMP2, TGFB1, NXN, FXYD2, COL5A2, CDKN1A, MAN2A1, TLR1, FNDC3B, GPX3, ERBB3, MX1, ZNF586, DLK1, ATP2A2, SCPEP1, GALC,
MSRB2, AKR1C1, MECOM, EPHA2, RTN3, CD55, MEF2C, MYO1B, CHST15, TOM1, COL15A1, F3, KRT17, TP63, FN1, FCGR2C, HSD17B4, APOBEC2, SIK1, DDIT4, SERPINE1, IPO13, TIPARP, HSPA6, PELI1,
TGFBI, TPSAB1, EGR1, EPHB2, EIF4G3, MYOF, ELK3, DNAJB2, SEC14L1, PIGR, MET, AGR2, CSDE1, ASPH, RALB, MYRF, PLEKHA5, PLXNA1, THBS4, LIF, DES, OLFML2B, PLTP, HSPG2, RC3H2,
RPS4Y1, ADGRG6, EZR, MFAP2, ZBTB18, SPAG9, INHBB, AIM2, CD14, FBLN1, ELL2, MBTPS1, PSMD2, DNAJB6, POSTN, TLR4, GNA15, ACSL1, PLCB3, SPP1, CASP10, PFKFB3, DUSP1, TGM2, TPPP3,
COLEC12, COL4A5, FBN2, AKR1C2, TGFA, SH3BP4, CNN3, GLA, GBP2, RXRA, GJA1, ITPR3, STC1, JUNB, CDA, AKR1B10, IL1RN, LAMB3, PAPSS1, TBC1D9, PLXNB2, PGD, HSPB8, SEMA3C, TNNC1,
QDPR, RBPJ, OGT, ENAH, CEBPB, PLAAT3, GALNT11, KIF13B, APOD, TULP4, IGSF3, IGF2BP3, GASK1B, TM4SF1, DAPK1, OAS3, DUSP10, GSN, FAM50A, FLRT2, ITM2A, GCNT3, EPS8, CTNNA1, PMP22,
PIAS3, CYBB, SLC7A5, AKR1C3, APOL1, MYL1, SLC1A4, STAT1, IKZF1, ITGA6, EHBP1, YBX3, CTSZ, AHCYL1, MN1, TFPI2, NDRG1, REG1A, ENO2, PRAME, COPB2, DUSP5, COL4A2, ALDH1A1, VSIG4,
SPINT2, DRAM1, SQSTM1, ITGB1, TNNI1, NRP1, BAG3, COL7A1, ITGA3, IFI44L, SFN, ZNF395, HDLBP, COL5A1, PLAT, S100A9, TNIK, EMP1, PXN, CD163, JUP, LIMCH1, HSPA1A, SRC, SLC7A7
